# protriptyline-5438

Organism: Homo sapiens
Source: Harmonizome dataset CMAP Signatures of Differentially Expressed Genes for Small Molecules
Set type: small molecule perturbation
Association: gene-small molecule associations by differential expression of gene following small molecule perturbation
Measurement: gene expression by microarray

Increased expression (98):
- ABCB9 (ATP binding cassette subfamily B member 9)
- ANG (angiogenin)
- AQP3 (aquaporin 3 (Gill blood group))
- ATP10A (ATPase phospholipid transporting 10A (putative))
- ATXN1 (ataxin 1)
- BHLHE40 (basic helix-loop-helix family member e40)
- BMERB1 (bMERB domain containing 1)
- BMP1 (bone morphogenetic protein 1)
- C3orf18 (chromosome 3 open reading frame 18)
- CCKAR (cholecystokinin A receptor)
- CEMIP (cell migration inducing hyaluronidase 1)
- CGA (glycoprotein hormones, alpha polypeptide)
- COL4A2 (collagen type IV alpha 2 chain)
- COL5A1 (collagen type V alpha 1 chain)
- COMP (cartilage oligomeric matrix protein)
- CPEB1 (cytoplasmic polyadenylation element binding protein 1)
- CPQ (carboxypeptidase Q)
- DCX (doublecortin)
- DDX60 (DExD/H-box helicase 60)
- DICER1 (dicer 1, ribonuclease III)
- DMPK (DM1 protein kinase)
- DNAJC12 (DnaJ heat shock protein family (Hsp40) member C12)
- DOCK5 (dedicator of cytokinesis 5)
- DOP1B (DOP1 leucine zipper like protein B)
- DUSP4 (dual specificity phosphatase 4)
- ELN (elastin)
- EPS15L1 (epidermal growth factor receptor pathway substrate 15 like 1)
- ERAP1 (endoplasmic reticulum aminopeptidase 1)
- ETV1 (ETS variant transcription factor 1)
- FSCN3 (fascin actin-bundling protein 3)
- FSTL1 (follistatin like 1)
- GEM (GTP binding protein overexpressed in skeletal muscle)
- GLRX (glutaredoxin)
- GPR137 (G protein-coupled receptor 137)
- H2BC15 (H2B clustered histone 15)
- HCN2 (hyperpolarization activated cyclic nucleotide gated potassium and sodium channel 2)
- HMGCS1 (3-hydroxy-3-methylglutaryl-CoA synthase 1)
- HOXB6 (homeobox B6)
- IFI27 (interferon alpha inducible protein 27)
- IFI6 (interferon alpha inducible protein 6)
- IFIT1 (interferon induced protein with tetratricopeptide repeats 1)
- IFITM1 (interferon induced transmembrane protein 1)
- IL11 (interleukin 11)
- IL24 (interleukin 24)
- INSIG1 (insulin induced gene 1)
- IRF9 (interferon regulatory factor 9)
- IRS2 (insulin receptor substrate 2)
- ISG15 (ISG15 ubiquitin like modifier)
- ISG20 (interferon stimulated exonuclease gene 20)
- ITPR1 (inositol 1,4,5-trisphosphate receptor type 1)
- KLF13 (KLF transcription factor 13)
- KRT20 (keratin 20)
- LAMC2 (laminin subunit gamma 2)
- LOC100131532 (uncharacterized LOC100131532)
- LPIN1 (lipin 1)
- MAFF (MAF bZIP transcription factor F)
- MALL (mal, T cell differentiation protein like)
- MAPK8IP2 (mitogen-activated protein kinase 8 interacting protein 2)
- MAPRE3 (microtubule associated protein RP/EB family member 3)
- MFAP3L (microfibril associated protein 3 like)
- MFGE8 (milk fat globule EGF and factor V/VIII domain containing)
- MTCL1 (microtubule crosslinking factor 1)
- MTSS2 (MTSS I-BAR domain containing 2)
- NEU3 (neuraminidase 3)
- NR4A2 (nuclear receptor subfamily 4 group A member 2)
- NR6A1 (nuclear receptor subfamily 6 group A member 1)
- NXPH4 (neurexophilin 4)
- OAS1 (2'-5'-oligoadenylate synthetase 1)
- OASL (2'-5'-oligoadenylate synthetase like)
- OTULINL (OTU deubiquitinase with linear linkage specificity like)
- PIN1P1 (peptidylprolyl cis/trans isomerase, NIMA-interacting 1 pseudogene 1)
- PLD1 (phospholipase D1)
- PLIN2 (perilipin 2)
- PLPPR4 (phospholipid phosphatase related 4)
- PLXNB1 (plexin B1)
- POLM (DNA polymerase mu)
- POU6F1 (POU class 6 homeobox 1)
- PTGER2 (prostaglandin E receptor 2)
- RHOQ (ras homolog family member Q)
- RNASE4 (ribonuclease A family member 4)
- RPS6KA2 (ribosomal protein S6 kinase A2)
- S100A1 (S100 calcium binding protein A1)
- S100A2 (S100 calcium binding protein A2)
- SERPINB8 (serpin family B member 8)
- SLCO4C1 (solute carrier organic anion transporter family member 4C1)
- TLR2 (toll like receptor 2)
- TM4SF1 (transmembrane 4 L six family member 1)
- TMEM212 (transmembrane protein 212)
- TPPP3 (tubulin polymerization promoting protein family member 3)
- TRIM2 (tripartite motif containing 2)
- TRIM29 (tripartite motif containing 29)
- TSBP1 (testis expressed basic protein 1)
- UBA6 (ubiquitin like modifier activating enzyme 6)
- USP22 (ubiquitin specific peptidase 22)
- VPS50 (VPS50 subunit of EARP/GARPII complex)
- WIPI1 (WD repeat domain, phosphoinositide interacting 1)
- ZFP64 (ZFP64 zinc finger protein)
- ZNF287 (zinc finger protein 287)

Decreased expression (97):
H3C6 MICOS10P1 TARP CLGN DGKE H4C1 CFD CCNE1 ZNF747 GSTCD C8ORF60 ZNF767P CUL9 DUSP2 TAGLN UTP20 TTC4 RNF31 ELP3 METTL2B ARHGAP10 CHRM3 HLA-DRB1 APBB3 USB1
VGF PIGZ SCRIB SCUBE2 CLSPN SNIP1 TPRA1 PARP16 GTF3C5 ZNF696 ZCWPW1 LIN7A FLJ11710 RBL1 VASH2 ACAD8 NT5C HIRA LOC730101 MRNIP CYP2R1 GMPR MAP3K1 PDE12 COL4A5
B3GALT4 MACF1 TBX19 GUCY1B2 SKI INKA2 MAN2C1 TESC ZNF219 WDR62 ANKZF1 UNC119 GPATCH2L ATP13A2 RPL10L PER3 IRF1 PLCB3 TAOK1 POLR1B SLC8B1 EYA2 TET3 C17orf75 LRFN4
ADRA2C CLN6 RTL10 ARHGDIG ZNF322P1 FGL1 RPH3AL FLCN NFE2L3 KPNA5 KAZALD1 TEDC2 TRPM4 SAYSD1 GTF2A1 B4GALT2 ARHGEF17 FANCE ACTG2 FGGY BRINP3 SDC3
